Gene set: Delamanid_NCI-H596
Species: Homo sapiens
Database: Harmonizome dataset Tahoe Therapeutics Tahoe 100M Perturbation Atlas
Description: Delamanid perturbation in NCI-H596 cell line (Tahoe Therapeutics)
Set type: drug perturbation
Association: gene-drug perturbation associations by differential expression of gene following drug perturbation
Measurement: gene expression by RNA-seq

Increased expression (100):
ERO1A NDRG1 DTNA HMGCS1 EIF4A1 HOOK2 SIPA1L3 PPP2R2A HELZ NPM1 S100A6 GNAS RICTOR ARID4B B2M SPAG9 PGK1 CALR DDX1 CLTC GRB10 PABPC1 MAGI2 TPT1 MYH9
PRRC2C RAB7A P4HA1 SPTBN1 ACTG1 RBM39 FAM13A HNRNPU UACA MYO1E GAPDH SLC38A1 OGA KMT2C EIF1 SRRM2 EXT1 FTH1 MORF4L2 NPEPPS PARD3 YWHAZ HNRNPA2B1 ZFAND3 PTK2
NCOA3 PFKFB4 MT2A SLTM PLOD2 CDH13 TMSB10 ANXA2 NAP1L1 CSNK1A1 ITGA2 WAC TMEM165 KMT2E SERPINE1 USP34 DSCAM ZNF292 MRPS6 PKM DLG1 HIVEP2 UBC WSB1 HSPA5
SLC2A3 RPLP1 GNPDA1 CANX LRRFIP1 GOLGA4 DOCK5 WDFY3 PICALM RPL19 ERRFI1 GLIS3 SAMD4A AKAP9 MED13L MYOF IMMP2L PTPN12 ANKRD11 ASPH COL6A1 RABGEF1 AHNAK RUNX1 KCNQ5

Decreased expression (100):
PDE4D, AKAP12, VIM, PSD3, HSP90B1, MCL1, TANC2, JMJD1C, CD55, FNDC3B, PITPNC1, PRKCA, ATP2B1, H3-3B, AGAP1, ENO1, ARB2A, RPS6, ITGA6, PDE10A, MAP4K4, MACF1, THSD4, INHBA, MYO10,
NR3C1, LPP, VCL, RPL35A, P4HB, PTMA, CD44, IGF2BP2, DST, DOCK4, BIRC6, RPS8, EFNA5, COL6A3, GBE1, NALF1, DCBLD2, DPP10, HSP90AA1, LIMS1, LRBA, ZNF609, OXR1, ARID2, SMYD3,
HMGA2, ADAMTS6, MYCBP2, ANKHD1, GLG1, PTPRM, FTL, PDE3A, FN1, ANKRD12, ERC2, CEP170, NFAT5, VMP1, SPIDR, RPL37A, RPS12, GPC6, SQSTM1, RBPJ, TNKS, CUX1, EGFR, OSMR, LMO7,
MAML3, KTN1, BACE2, MMAB, KCNMA1, POTEF, TTC3, STC1, SETD5, TRIO, TGFBI, REV3L, ZFHX3, UBE2E2, HSP90AB1, ESYT2, SND1, PPFIBP1, GPHN, IGFBP3, RPL11, TAX1BP1, TXNRD1, EEF2, ZSWIM6
